Gene set: BCAT2
Organism: Homo sapiens
Source: Harmonizome dataset LINCS L1000 CMAP CRISPR Knockout Consensus Signatures
Set type: gene perturbation
Association: gene-gene associations by differential expression of gene A following perturbation of gene B
Measurement: gene expression by L1000 assay
branched chain amino-acid transaminase 2, mitochondrial. This gene encodes a branched chain aminotransferase found in mitochondria. The encoded protein forms a dimer that catalyzes the first step in the production of the branched chain amino acids leucine, isoleucine, and valine. Multiple transcript variants encoding different isoforms have been found for this gene. [provided by RefSeq, Sep 2009] (NCBI Entrez Gene Database, 587)
Link: https://ncbi.nlm.nih.gov/gene/587

Increased expression (247):
S100A8, HSPA1A, MAP7, RPS4Y1, PGGHG, TFPI2, PLK2, LCN2, PLAAT3, SKIC2, CNPY3, KLK11, IKBKE, PXDN, G0S2, CXCL8, PEG10, MBL2, GPX3, ALDH2, NEAT1, PLBD1, NRCAM, NPEPL1, ANGPTL4,
PTP4A3, GADD45A, ITGB2, PTGS2, ERBB3, SLC38A1, XIC, P3H2, OLFML2A, CA12, DAPK1, CDV3, CRYAB, MBOAT7, LIMCH1, GATA6, CDA, S100A11, SERPINB2, PIEZO2, ANKRD11, UCP2, PLXND1, NAMPT, CX3CR1,
CTSZ, FLRT3, CFB, BST2, AGT, AMDHD2, NELL2, CHI3L1, GAB2, SLC75A1, AGAP1, ARID4A, DYNLL1, NID2, THBS2, MCM2, FUT1, DHRS2, ADAMTS1, BCAT2, OBSL1, IPO13, STK38, DHDDS, AK1,
C3, LAT2, FRZB, CPSF4, PAX6, SERPINB1, UCHL1, MIR22HG, EIF4G1, RNPS1, NRG1, ZFAND5, GALNT14, LYPD1, SPINK2, SNRNP70, SOX11, DENND2D, TLN1, THBS4, EIF1AY, CD55, FN1, ZMIZ1, CRISP3,
CLSTN2, MYOF, RBM47, EXT1, PTK2B, PNN, FAM120A, SPATA20, GALNT2, MMP1, DAPK3, CALCA, SFRP4, RTN4, ELN, NOTCH1, MYO6, CCNL2, NACAD, RHOD, NPTX2, NBPF10, TMSB15A, TFRC, MGAT4B,
MTCL1, CYBA, CDK9, PPP2R5E, TUBB4B, SH3TC1, JMJD6, TBXAS1, FGFR1, GRK2, STUB1, MEF2C, TPM1, TNFRSF12A, H2AZ2, MET, KRT19, TGM1, RNH1, CAPN15, AMOTL2, PDZK1IP1, PVR, LGALS3BP, AAMDC,
RAD23B, HNRNPAB, RNASE2, MTCH1, SERPINB8, AHNAK, KDM5D, LIPG, BICD2, HSPA5, TYROBP, LAMB1, HBEGF, S100A12, LGALS13, MYC, FAM110B, NECTIN2, ABCA2, SLC47A1, IGLL1, SLC7A5, EML3, PYCARD, FST,
CSNK1E, CTSD, TNFRSF25, CDK11A, TCP1, TPM4, TM4SF1, GNA15, GRSF1, INPPL1, FNDC3B, JCHAIN, FAM30A, ITGAM, LRP8, HSPB8, EIF4G3, TPP2, SUGP2, CIAPIN1, PTPRC, SORL1, AREG, PTGES2, ALAS1,
KLK5, KCTD17, REC8, HACD1, MAPT, PPP1R15A, IMPA2, RRS1, KRT7, HPGD, RBCK1, ADI1, CILP, S100A9, DDX21, MTA1, TCIRG1, PERP, TYMS, KDM2A, ARL4C, C4BPB, TXNRD1, TRIM44, ACADVL,
TENT5A, PPFIBP1, ABCC3, FPGS, UBAP2L, DLK1, CPB1, NDRG4, SLIT2, NR5A1, IFT81, ATP1B1, TCERG1, KCTD12, DOHH, MACROH2A1, SMURF1, TFF2, EPHA2, S100A7, PLAAT4, TRIP6

Decreased expression (234):
MT1F, MT1G, KRT5, MT1E, CHN1, MT1X, NTRK2, MMP12, SLC16A1, GPM6B, NEBL, PDE4B, ZNF652, MT1H, PLPP3, SERPINA1, FGF13, C1orf115, ARNT2, MAGEA3, DAXX, MT1HL1, RPS6KA2, SPARC, ADIRF,
BIRC3, BDH2, CPA3, SYT1, CCL4, SORD, PDE2A, ENTPD1, ID1, DCXR, FXYD3, ADAMDEC1, ZNF267, IFI27, CLDN8, NFATC3, MXI1, ADH5, MME, CSTA, FGFR2, GABRP, KRT15, MT2A, COG7,
PID1, ENPP2, MRPL40, BANK1, NDN, KLRB1, MS4A1, SLC22A4, MSMB, PCLO, S100A2, P2RY14, CD40, TXNL4B, SLC15A2, PEG3, MT1M, PRPS2, GCH1, A2M, HAT1, WASHC4, TNFSF10, WFDC1, ADRA2A,
ECI2, BTG3, SPARCL1, THYN1, RRAS2, RPS5, GPR171, CETN2, C7, ALDH6A1, SLC26A3, CBR3, TBX3, ALCAM, TMEM106B, SPOCK1, ADH1B, CXCL10, GRB7, CXCL13, ACTA2, ID4, CSGALNACT1, FGFR3, CA2,
UQCRC2, GREB1, TMEM204, DRC9, PLPBP, FNTA, GPR18, EGR1, RPA3, CXCL12, MAP2K6, NTS, PRAME, ATG5, DEFA5, LRRN3, EAF2, KLK10, PRKD3, NAP1L3, PLA2G4A, ALDH1A3, HSD11B2, FKBP1B, F8,
DIO2, NGRN, UBE2J1, CX3CL1, TTC33, GAD1, TMEM158, PBX1, EDN3, NAAA, HNMT, KARS1, HSPA4, TUBB2A, TLR4, EAPP, ANG, LAGE3, GSTO1, UFD1, AQP9, ADPRM, CCNF, ACP5, CRYM,
GZMA, CYRIA, PFDN5, ZNF184, SLAMF7, BNIP3L, ITK, HSD17B6, ADH1C, CDKN1B, RIPOR2, ANO10, PRKACB, GREM1, CDH1, CD27, ZNF200, RLIG1, KCNJ2, CSRP3, NR3C2, MXRA7, PRSS21, H1-0, EGLN3,
GIMAP4, OGFOD3, NSL1, SLC6A8, PSPC1, ANXA5, MX1, C1orf54, CD96, HEPH, SAT1, HCRT, IFNG, TMT1A, DMAC2L, CRYBG1, ARL3, CCL5, SKIC8, ISG15, SLC26A2, PHACTR4, PDCD4, RGCC, RAB11FIP1,
ZCCHC10, RTCB, GGH, SFRP1, RNF144A, FABP6, RFNG, DCUN1D1, ACP3, SUCLG2, HMGCS2, SCGB1D2, CEACAM1, CDCA4, LDB2, ID3, ROBO1, NR2F2, FABP1, IFT52, MAF, DNAJC15, GOLM1, NFKBIE, BCL2A1,
PDE8B, CFDP1, RNASE6, DNASE1L3, GABARAPL2, MMP7, EGR2, PPP3CA, PLCB1
